15-delta prostaglandin J2-1231
Homo sapiens, Harmonizome dataset CMAP Signatures of Differentially Expressed Genes for Small Molecules

Set type: small molecule perturbation
Association: gene-small molecule associations by differential expression of gene following small molecule perturbation
Measurement: gene expression by microarray

Increased expression (98):
ABHD3 ADM AHSA1 AKR1B10 AKR1C1 AKR1C2 AKR1C3 ANGPTL4 AQP3 ARK2N BAG3 BAMBI BRF2 BTBD7 CCN2 CDH7 CDKN1A CEBPB CHAC1 CHORDC1 CHRNA5 CLK1 CLU CPEB1 CRY2
CRYAB DDIT4 DNAJA1 DNAJA4 DNAJB1 DNAJB4 DNAJB9 DUSP1 DUSP2 EIF2S2 FABP4 FKBP4 FOS FYB1 GABARAPL1 GADD45A GAREM1 GCLM GLA HERPUD1 HMOX1 HSPA1A HSPA1L HSPA4L HSPA6
HSPB1 HSPB8 HSPH1 IER5 IL12A IL7R JUN KDM2A KLHL21 LDLR LPIN1 MAPK8IP3 MIR22HG MMP16 MSX1 NMT1 OSGIN1 PCYT1A PGF PLIN2 PMAIP1 PPP1R15A RGS14 RHOB RND1
RNF19B RNF216 RRN3P1 RSAD2 SERPINH1 SIX1 SLC12A7 SLC30A1 SLC3A2 SLC7A11 SQSTM1 STC2 STK17B SWAP70 TRIM16 TRIM2 TRIM26 TSPYL2 TXNRD1 UBB UGT8 USPL1 ZFAND5

Decreased expression (100):
LIF, LZTR1, IFIT2, FZD8, TRIOBP, IFIT1, MALL, NHLRC2, AP4M1, ARID5B, CENPC, SLC66A2, DEPDC1, EPN3, H1-0, CTDSP1, DUSP4, E2F8, ME3, TUBA3C, HAS2, ZNF629, BORA, ZNF696, CBX7,
SCG5, HMGA2, PLAU, NOL12, CYP1A1, KIFC1, H1-3, BMP2, PEX11B, GPRIN2, LMNB1, AFAP1, RCOR3, FAM174C, BOLA1, PARD6A, NEK2, RHBDF2, MANEA, EEF2KMT, SYTL2, PRR15L, ZNF248, PYCR3, POLE,
IL33, PPARG, TRIM66, WDR5B, PDP1, PSRC1, POLM, KIF20A, SPRY1, IRS1, FANCF, C6orf47, C11orf68, INPP5E, TNFSF15, GALNT12, PLAT, PC, BCL2A1, DENND2B, NAP1L3, GABBR1, P2RY2, KIF15, LYPLA2P1,
ZNF84, DNAJC12, ABI3BP, IL10RB, ARHGDIB, PTPN9, PALMD, MAGEF1, OSGEPL1, B3GNT3, INHBB, THBS3, TMA16, SIGLEC15, OLFML3, PLPP3, ZFYVE16, PTGFR, BDH1, LOC100127972, TOP2A, COL5A2, LPAR6, CBY1, RGS2
